Silenced gene: USP13
Species: Homo sapiens
Database: CM4AI KOLF21J CRISPRi Gene Perturbation Atlas, Harmonizome

Up-regulated genes (261):
ABCA13, ABCC9, ACSL6, ACSS1, ADAMTSL5, ADTRP, AGAP2, AKR1B10, ALDH3A1, ALDOB, ALOX15B, ALX1, ANKRD33, AQP4, ARSI, ASB5, ATF1, ATP4B, ATXN7L3B, B3GNT6, BANF2, BARX2, BIN1, BRF2, BZW2,
C10orf67, C1QTNF9, C22orf42, C7, CAMSAP1, CCDC194, CCL5, CCN6, CCR6, CD300A, CD34, CDH17, CENPA, CFAP100, CHCT1, CHST5, CISH, CKS2, CLDN9, CLRN2, CLTA, CNGB3, CSRP2, CTSS, CTXN3,
CXCR6, CXorf58, CYP26C1, CYP27B1, DAZAP1, DBX2, DHRS4L2, DNAI4, DNASE1L2, DNM1, DOK7, DSN1, DUT, ECM1, EDIL3, EIF3CL, ENHO, ENTHD1, ERAS, ERCC5, EVI2A, EXOC3L1, FADS6, FAM177B, FAM180A,
FAM221B, FAM228A, FBXO40, FGR, FHAD1, FITM1, FIZ1, FOXA1, FRK, GAB3, GABRR3, GBX2, GC, GDF6, GJB3, GJB5, GMFG, GNG8, GOLGA8H, GPX6, GRAMD2A, GRIN3A, GSTT2, GYG1, GYS2,
H2BC3, H3C14, HELB, HNRNPH3, HNRNPUL2, HTR1B, ICAM4, ICAM5, IL12B, IL31RA, INCA1, ITGAD, IZUMO4, KBTBD3, KDM5B, KLF13, KLK14, KLK15, KLK3, LAMC3, LAMTOR3, LBH, LIF, LOC122526780, LRRC63,
LTB4R2, LYPD5, MAGEA11, MAGEA6, MMP3, MRPS6, MYOZ2, NANOS1, NEIL1, NEK3, NMUR2, NPL, NPPA, NRGN, NT5C1B, NTSR1, NUTM2F, NWD1, OPRL1, OR3A1, OR51M1, OR52A5, OSR2, P2RX2, PAQR6,
PARK7, PARP3, PCDHGC5, PDXP, PDYN, PEAK3, PGC, PGP, PIH1D1, PKDCC, PLA2G4E, PLCG2, PLEK2, PLEKHG7, PMP2, POLE4, POLI, POLR3K, POSTN, POU3F2, POU4F1, PRAP1, PRB2, PRELP, PRR23E,
PRSS22, PTDSS1, PTGS2, PTP4A1, PWWP2A, PYROXD1, QRFP, RBM34, RCBTB2, RDH16, RETSAT, RGPD5, RNF14, RP1, RP9, RRP1, SERPINB2, SHPRH, SIGLECL1, SIM1, SIRT7, SLC22A11, SLC25A41, SLC38A3, SLC6A17,
SLITRK6, SNPH, SPAG6, SPAM1, SPCS1, SPDYE2B, SPINK6, SPMAP1, SPRN, SUMO3, SYTL5, TAF5, TAS2R19, TAS2R40, TBX10, TBXA2R, TBXT, TCEANC, TCF25, TEKT2, TEX29, TFAM, TFR2, THBD, THUMPD3,
TMEM215, TMEM272, TMEM31, TMIGD3, TMPRSS13, TPM2, TRAF4, TRAPPC2B, TRPV3, TSC22D2, TSPAN16, TSPAN2, TUBB8, TUBG2, TXNDC17, UBA3, UBLCP1, USP49, UTS2, VSX1, VWC2L, WDR64, WDR83, WFDC13, WIF1,
WNT10B, ZACN, ZAR1, ZC2HC1B, ZG16B, ZNF547, ZNF556, ZNF648, ZNF705B, ZNF816, ZSWIM2
